BE-46-FY47_0.1uM
Homo sapiens, Harmonizome dataset NIBR DRUG-seq U2OS MoA Box Gene Expression Profiles

Dose=0.1uM, N-Desmethylclozapine, Dopamine D2 Receptor Partial Agonists;Dopamine D3 Partial Agonists;Muscarinic M1 Agonists;5-HT2A Inverse Agonists targeting CHRM1, DRD2, DRD3, HTR2A (Novartis, 135409468)

Link: https://pubchem.ncbi.nlm.nih.gov/compound/135409468
Set type: drug perturbation
Association: gene-drug perturbation associations by differential expression of gene following drug perturbation
Measurement: gene expression by RNA-seq

Increased expression (151):
RPLP1, ELOB, S100A6, NDUFB7, RPS15, POLR2L, RPS9, LGALS1, TIMP1, FAU, RPS3, S100A9, RPL36, RPL35, UQCR11, GSTP1, COX8A, PSMB6, RPS26, NDUFA11, UBB, UBC, ROMO1, NDUFA2, LAMTOR4,
RPL28, S100A2, SSR4, COX6B1, RPS27, BLOC1S1, C19orf33, MRPL14, ATP5MF, NME1-NME2, ANAPC11, RPL18, NAA38, RPS10, RPL8, NDUFB11, COX5B, RPS19, YIF1A, BOLA2B, NDUFA9, UBL5, HSPB1, TMEM258, SNRPD2,
RPL37A, LAGE3, NDUFB9, GADD45GIP1, UBA52, NDUFA3, RPLP2, RPS5, COX7A2, MZT2B, C12orf57, POLR2I, RPL35A, ECI1, BLVRB, UQCC3, UQCR10, FES, TIMM10, NDUFS8, COX6A1, HSD17B10, ERGIC3, ASL, CENPX,
RPS11, KRT17, RPS16, TMEM9, EEF1D, NENF, TSTD1, JPT1, MZT2A, LMNA, TIMM17B, TALDO1, C19orf53, MICOS13, REX1BD, MRPL52, VPS28, DDTL, TUBB4B, GUK1, METRN, PSMC3, GAPDH, AURKAIP1, CCNI,
MRPL41, NDUFAF8, TMEM147, TBCB, RNF181, SNX8, DTYMK, RPS21, PHPT1, POLR2J, SERF2, FAM50A, RACK1, RPS18, SDF2L1, PTRHD1, TOMM5, RPS28, TMSB10, NDUFB10, LSM7, RPSA, S100A11, TUBA3C, PSMB7,
RNASEH2C, SMDT1, PFDN5, RPL13A, OXLD1, FIS1, NDUFS6, TPM2, GSTO1, RPL41, TMA7, RPS14, CISD3, TMEM160, MRPL40, AKR1A1, COMMD4, NDUFAF3, SELENOM, TSPO, DPM3, MLC1, ZNF90, UQCC2, POLR2F,
TUSC2

Decreased expression (6):
NFKBIA, RXYLT1, UBAP2, CDC23, CBX4, TOR1B
